# procaine

Organism: Homo sapiens
Source: DSigDB
Evidence: expression signature from Connectivity Map microarrays

Down in HL60 cells (2):
- PCNX1 (pecanex 1)
- SIK3 (SIK family kinase 3)

Up in HL60 cells (1):
MYOD1
